Organism: Mus musculus
Source: Enrichr library RNAseq Automatic GEO Signatures Mouse
Set type: genes differentially expressed between conditions of a GEO RNA-seq study

Up-regulated or higher (250):
Itga2, Tmprss11b, Arhgap5, Gm2026, Piga, Zfp268, Acap2, Pcdh7, Trim30b, Syt15, Phip, Cd274, Mdn1, Rabgap1l, Aipl1, Celsr1, Abca1, Pgr, Adgrf1, Tpp2, Bnc1, Lcor, Nfkbiz, Pcdh10, Pclo,
Dennd4c, Zfp966, GM21750, Gm20431, Uox, Gbp9, Tpr, Eea1, Sorcs3, Nol4, Il6ra, Ncoa6, Dsg3, Tmprss11f, Prrg4, Phf14, Pof1b, Ifi203, Dio2, Ddx46, Ascc3, Sh3pxd2a, Agrn, Bptf, Prrc2c,
Xpo4, Galnt6, Tlr4, Gvin1, Gm5493, Slfn10, Relch, 9930111J21Rik1, Ranbp2, Cpeb2, Stxbp5, Ccl3, Sntb2, Reg3g, Fnip2, Senp5, Fmn1, Supt16, Nfkbid, Scart1, Edrf1, Tjp1, Atp7a, Atad2b, Mycbp2,
Gbp4, Actr2, Cenpe, Synj1, Cdcp1, Eif3a, Nfasc, Il23a, Serpina3n, Nfxl1, Ccdc15, Uhmk1, Clec4e, Tcerg1, Pi15, Fgd6, Dgkh, Man2a1, Gvin4, Ttc39b, Dnm3, Ace, St8sia1, Phf24, C920009B18Rik,
Cep290, Saa3, Slk, Lmbrd2, Ptprz1, Sack1b, Fubp1, Tmprss11g, Padi3, Mctp1, Phldb2, Gm14403, Itsn2, Heca, Lnpep, Chl1, Golga1, Unc79, Gm21985, Gm5442, Clcf1, Il1rl2, Kcnq2, Rab8b, Slc23a2,
Brwd3, Gvin2, Spink12, Robo1, Kdm5a, Clec4d, Dnajc13, Tut7, Kdm3a, Rad50, Cbl, Fam135a, Prdm10, Slc7a11, Hmgb1-ps8, Ahctf1, BC005561, Rnf217, Il1rap, Mcc, Son, Gm14288, Plek, Tmprss11e, Haus3,
Lilrb4a, Baz1a, Acod1, Plxna2, Cdk13, Fstl5, Sycp2, Myt1l, Slitrk6, Slfn4, Zbed6, Rlf, Atp8a1, Marchf7, Sf3b1, Tns4, Naa25, Serpina3m, Tead4, F830016B08Rik, Znf41-ps, Saa4, Nckap1, Il1b, Eml4,
Sltm, Usp40, Trp63, Alg10, Dock11, Grik2, Lilrb4b, Skil, Ccr2, Klhl11, Rel, Ptprg, Btbd7, Mbnl3, Kif5c, Col4a3, Scaf11, Avil, Slfn8, Tnpo1, Gvin3, Cd55b, Uba6, Zfp820, Ubr5,
Atm, Il18rap, Col7a1, Zfp982, Klhl28, Fam111a, Clec14a, Gpr82, Map4k5, Adam8, 9930111J21Rik2, St8sia3, Ptgs2, Ifi213, H2ac11, Vps13c, Ckap5, Has3, Zfp991, Glycam1, Ms4a4a, Alpk1, Rasgef1a, Nrg1, Lrat,
Cyp4a10, Itga6, Naa15, Gk, Casp4, Cstdc4, Zfp97, Arap2, Zfp871, Xkr4, Gkn1, Osm, Parp4, AC182748.3, Osmr, Macf1, Hgf, Met, Ero1a, Ankrd12, Hook1, Myo5a, Herc4, Macc1, Ralgps2

Down-regulated or lower (250):
A2m, Aamdc, Abca13, Acan, Acot1, Acp5, Acta1, Actg-ps1, Actn3, Adamts16, Adamts8, Ak1, Alad, Aldh1a1, Alpk2, Ankrd23, Apobec2, Arsb, Asb2, Atf3, Atp1b2, Atp6v0d2, Bin1, Cap2, Casq1,
Ccdc194, Ccn4, Cd5l, Cd79a, Cd79b, Cdkn1c, Cdr2, Cgref1, Chad, Chadl, Cilp2, Ckm, Ckmt2, Cldn13, Cldn15, Clec11a, Clec3b, Cnmd, Col10a1, Col11a2, Col13a1, Col1a1, Col1a2, Col22a1, Col8a2,
Col9a2, Col9a3, Comp, Cpz, Creg1, Crip1, Cryab, Ctsk, Cystm1, Cytl1, Dcstamp, Diras2, Dnajb5, Drd4, Dusp10, Dusp8, Ear1, Ear6, Elane, Emid1, Epx, Esrrb, Fabp3, Fap, Fcnb,
Fcrla, Fgf6, Fgfrl1, Fgg, Fhl1, Flnc, Fmod, Fndc5, Gata1, Gfi1b, Gm10110, Gm11353, Gm11703, Gm12254, Gm12873, Gm15427, Gm2308, Gm266, Gm29257, Gm4459, Gm5776, Gm6170, Gm6433, Gm8624, Gm8730,
Gmpr, Got1, Gyg1, H2ac19, Hacd1, Hbb-bt, Hmga2, Hspb2, Hspb6, Hspb7, Hvcn1, Ibsp, Ighm, Ihh, Il17b, Insc, Irx4, Islr, Itga11, Itga7, Jph2, Kazald1, Kcnf1, Kera, Klhl30,
Kng1, Lbx1, Lingo3, Lmx1b, Lum, Lurap1l, Macrod1, Map3k7cl, Marchf2, Matn1, Matn3, Mb, Meltf, Mepe, Mlycd, Mmp9, Msmp, Mtss2, Mup16, Myh13, Myh3, Myl2, Myl6b, Mylpf, Myoc,
Myoz2, Ndrg2, Ndufa13, Ndufb4c, Neurl1a, Nherf2, Nkain1, Ear2, Nrep, Olfml2b, Id3, Panx3, Pate11, Pcolce, Pdgfrl, Pf4, Pgam2, Pin4-ps, Pink1, Pkdcc, Pla2g12a, Plcl2, Plekhb1, Plpp7, Podnl1,
Podxl2, Popdc1, Prg2, Prss34, Pth1r, Ptp4a3, Ptx4, Pvalb, Rag1, Rbm38, Retnlg, Rhd, Rilpl1, Rpl3-ps2, Rpl39-ps1, Rps24-ps3, Rps8-ps1, Rtn2, Scara3, Schip1, Scn1b, Scrg1, Selenbp1, Selenow, Serpinf1,
Sgcg, Sh3bgr, Shisa4, Slc13a5, Slc25a4, Slc29a1, Slc40a1, Smarcd3, Snorc, Snta1, Sobp, Sost, Sox4, Sp7, Sparc, Sspn, St3gal3, St3gal5, Stab2, Stbd1, Stc2, Susd5, Tcap, Tcea3, Tceal5,
Tceal7, Tfap2b, Tmcc2, Tmod1, Tmprss6, Tnfsf11, Tnn, Tnnc1, Tnnc2, Tnni1, Tnni2, Tnnt1, Tnnt3, Tpbgl, Tpm1, Tpm2, Tspan33, Twist1, Ucma, Unc119, Vgll2, Vpreb3, Wif1, Zbtb47, Zfp385b

Set: Vulvovaginal Candidiasis Nlrp3 Inflammasome GSE67688 1
Study: GSE67688
